Organism: Homo sapiens
Source: Harmonizome dataset Carcinogenome Chemical Perturbation Carcinogenicity Signatures
Set type: small molecule perturbation
Association: gene-small molecule perturbation associations by differential expression of gene following small molecule perturbation
Measurement: gene expression by L1000 assay

Increased expression (3):
CXCL2, SLC37A4, TSEN2

Decreased expression (10):
TEX10, DIPK1A, KRT14, KCNK1, HSPA1A, RPIA, NOSIP, COG2, LYPLA1-TCEA1, LYPLA1

Gene list: CRCGN016_MCF10A.TP53.M_24H:G04
alpha-methyldopa sesquihydrate 100.97 um perturbation at 24 h in MCF10A.TP53.M (Carcinogenome)
